Gene list: Animal Acute-On-Chronic Alcoholic Ddc GSE119953 1
Species: Mus musculus
Database: Enrichr library RNAseq Automatic GEO Signatures Mouse
Study: GSE119953
Set type: genes differentially expressed between conditions of a GEO RNA-seq study

Up-regulated or higher (250):
Csrp1, Map4k4, Alcam, Cd63, Rragd, Cd24a, Srxn1, Col6a1, Itga2, Ier3, Ptgr1, Capg, Mrc2, Pam, Pld3, Itih5, Pkm, Nedd9, Abcc4, Itgb8, Crip1, Golm1, Osbpl3, Rhoq, Fstl1,
Ankrd1, Ntrk2, Slc25a24, Ubd, Fhl2, Emp2, Pygb, Svep1, Cxcl5, Pamr1, Hpgds, Tgfb2, Lrtm2, Abcc5, Cerk, Clec4n, Ccnd1, Ahnak, Myo5a, Col6a5, Vcam1, Itgav, Itgax, Sema5a, Tax1bp3,
Dst, Tagln2, Mvp, Col4a2, Mmp2, Slco3a1, Fbn1, Vim, Ddr1, Tgfbr2, Plxna3, S100a6, Fcrl2, Gstm3, Cldn7, Glipr1, Nucb2, Cast, Wdr1, Anxa3, Cd9, Tcaf1, Plau, Col6a3, Itgbl1,
Spp1, Dpysl3, Uap1l1, LHFP, Col5a2, Sparcl1, Mfge8, Cib3, Matn2, Anxa2, Postn, Wls, Frem1, Prom1, Trim47, Gpx2, Atf3, Col3a1, Robo2, Lgals3, Gipc2, Lox, Tmem43, Arhgap22, Unc5b,
Thbs1, Loxl1, Lama5, Jpt1, Tbx20, Mbp, Tm4sf4, Krt8, Slc48a1, Emp1, B4galt6, Lama2, Tes, Ywhah, Ptafr, Tnfrsf12a, Adamts9, Ccdc80, Tpm1, Cygb, Slc5a6, Tubb6, Serpinb6a, Ms4a7, Lrrc8b,
Elovl7, Chmp4c, Loxl2, Dkk3, Bicc1, Gpr153, Thbs2, Plod2, Lum, Cacna2d1, Vsig10, Col1a1, Sftpd, Itgb6, Phlda3, Anxa1, Itpripl2, Col4a1, Arpc1b, Adamts12, Slc6a8, Ccr1, Tspan3, Serpinb6b, Krt18,
Plpp2, Myl12b, Src, Haus8, Casp12, Pls1, Smoc2, Cd93, Klf6, Clip2, St14, Tpm4, Steap2, Ltbp2, Sox4, Timp3, Nid1, Ahnak2, Mtmr11, Cfap44, Tmsb10, Myo9b, Gml, Plat, Col4a5,
Sparc, Myof, Basp1, Lamc2, Rab31, Abca5, Myo1c, Gpnmb, Gabrp, Cldn6, Wnt7a, Fbn2, Gsta5, Cpxm1, Dpt, Ptk7, Mmp12, Adam8, Enc1, Adamtsl2, Rab11fip5, Specc1, Adamts5, Vat1, Eln,
Myo5c, Epcam, Nqo1, Ezr, Oxct1, Ncapg2, Mapk3, Anxa5, Maged2, Cystm1, Flna, H2-Q1, Cyp4f18, Abcb1a, Lamc1, Acot9, Scara3, Efhd2, Defb1, Ptgfrn, Nrg1, Prrg4, Zfp704, Itga6, Dbn1,
Tinag, Clec7a, Plekhh1, Fermt1, Col6a2, Fam180a, Ptpn13, Col1a2, Aldh1a2, Sestd1, Cdh6, Pdgfrb, Frzb, Cx3cr1, Olfml3, Spint1, Abcc12, Col8a1, Tspan8, Ccdc120, Ehf, Ncam1, Mgp, Cstb, Cxcl16

Down-regulated or lower (250):
1700066M21Rik, A1cf, Aadac, Aadat, Abat, Abcd3, Abhd18, Acadsb, Acat1, Acnat1, Acox1, Acsl1, Acsm1, Acsm3, Adh4, Adh6-ps1, Adipor2, Adra1b, Adtrp, Afm, Afmid, Agpat2, Ahcy, AI182371, Ak3,
Akap1, Alas2, Albfm1, Aldh8a1, Aldh9a1, Als2, Apoa2, Apon, Aspdh, Aspg, AU022252, B3gat3, Bmp1, C1rl, C8b, C8g, Ca3, Ca5a, Camk1d, Ces1e, Ces1f, Ces3a, Ces3b, Cfhr4, Clcn2,
Clock, Clpx, Cmah, Col5a3, Cpox, Scp2, Cyp2c67, Cyp2d37-ps, Cyp2d40, Cyp2d41-ps, Cyp2e1, Cyp2f2, Cyp2j5, Cyp2u1, Cyp4f14, Cyp4v3, Cyp7b1, Cyp8b1, Dapk1, Dbt, Ddi2, Decr2, Dhrs3, Dhrs7l, Dio1,
Dmgdh, Dpy19l3, Dpyd, Elovl2, Elovl3, Entpd8, Epb41l4b, Ephx2, Etfdh, F10, F11, F7, Fabp1, Fabp2, Fah, Fbp1, Fermt2, Fgf1, Fpgs, Ftcd, Gas1, Gcdh, Galt, Ghr, Gjb1,
Gldc, Glo1, Gls2, Glyat, Gm11340, Gm11341, Gphn, Gpr155, Grhpr, Gstk1, Gstz1, Haao, Hal, Hao1, Hgfac, Hibadh, Hmgcs2, Hopx, Hpd, Hsd11b1, Hsd17b10, Hsd17b2, Hsd3b2, Hsd3b3, Hsd3b5,
Hsd3b7, Iigp1c, Il1rap, Inhca, Inmt, Isoc2a, Itpr2, Kmo, Kyat1, Kynu, Leap2, Lgr4, Lin7a, Lonp2, Masp2, Mbl1, Mccc2, Mgll, Mims1, Mims2, Mlxipl, Mocs1, Mpst, Mreg, Msrb1,
Mug7-ps, Mup-ps7, Mup10, Mup11, Mup12, Mup14, Mup16, Mup17, Mup19, Mup21, Mup3, Mup15, Mup7, Mup9, Nat8, Nat8f1, Ndrg2, Nipsnap1, Nit2, Nlrp6, Nsmf, Nudt7, Obox4-ps1, Obox4-ps2, Obox4-ps3, Otc,
P2ry4, Paqr9, Pcca, Pccb, Pdcd4, Pde9a, Pdilt, Pecr, Phyh, Pigr, Pipox, Plin2, Pm20d1, Pnpla7, Ppp1r3c, Ppp6r2, Prodh2, Prr16, Pxmp4, Rgn, S1pr1, Sardh, Scap, Scnn1a, Scrn3,
Sdr42e1, Sdr9c7, Selenoi, Sephs2, Serpina11, Serpina1a, Serpina1b, Serpina1c, Serpina1d, Serpina1e, Serpina3k, Serpinf1, Shmt1, Slc10a1, Slc17a3, Slc22a1, Slc22a30, Mup1, Slc27a2, Slc27a5, Slc30a10, Slc60a2-ps2, Slc60a2a, Slc6a12, Slco1a1,
Slco2b1, Srd5a1, St3gal3, Sult2a8, Sult5a1, Suox, Susd4, Tars1, Tedc2, Thrb, Tlcd2, Tmprss6, Trmt9b, Tspan33, Ttc39c, Tymp, Ugt2b1, Ugt3a1, Ugt3a2, Ulk2, Uroc1, Vwa8, Zbtb5, Zfp982
